CRCGN013_HEPG2_24H:O01
Homo sapiens, Harmonizome dataset Carcinogenome Chemical Perturbation Carcinogenicity Signatures

geldanamycin 20.0 um perturbation at 24 h in HEPG2 (Carcinogenome)

Set type: small molecule perturbation
Association: gene-small molecule perturbation associations by differential expression of gene following small molecule perturbation
Measurement: gene expression by L1000 assay

Increased expression (1000):
P4HTM, P4HA2, ADRB2, CDPF1, LCN2, HSPA1A, HLA-DMA, CDK7, H2BC21, HSPB1, DUSP14, BACE2, FAM20B, TIMP2, ASB7, UBE2L6, ABCC5, CYTH1, ABL1, VAV3, TM9SF3, NSDHL, DNAJC15, CTSL, DHRS7,
PDLIM1, PRKCD, SLC35A1, LBR, RAB11FIP1, CARMIL1, IKBKE, NPDC1, ADI1, LOC122526780, PARP1, MAP7, NR3C1, FRS2, PEX11A, H2BC12, SACM1L, STYK1, FBXO7, BCO1, PTGS2, ZNF16, BCL7B, ASIC2, PHAF1,
HERC6, TM9SF2, TWF2, ZNF254, CASS4, IFNA6, CHERP, GPR85, PPM1A, VN1R1, LMTK2, ZNF675, AKAP5, OR51E2, HAPSTR1, PSMD9, NCOA3, TSC22D3, LPAR2, MFSD6, BAG3, LPGAT1, TMEM109, PRKCE, MBTD1,
FOXB1, TXNL4B, ZNF362, MSMB, MSRA, MLLT11, CBR3, RFX3, OXCT1, BNIP3L, NOX3, UGDH, MMAB, EGF, F2RL2, STK10, EED, RFNG, CABP5, AP4E1, STIMATE, EYA3, ETS1, USP53, TMEM212,
PTPN6, SMARCD2, IMPG2, B3GALT5, IGF1R, PLP2, ATP2C1, SLC35F5, FASTKD5, SPACA1, RASAL2, VHL, TAPT1, ONECUT1, ZIC4, SARAF, TP53BP2, SCAI, H1-5, MAGIX, TBL1Y, GLRA1, ZNF207, MYO10, P2RX2,
CFAP43, KIRREL1, MLNR, KIF24, TRAK2, DNM1L, TAS2R4, AP1G1, BBX, ECD, ATXN7, ATG16L1, CEP97, USH2A, ACP3, MYEF2, ATP6V0C, OPN1SW, RALGPS2, BEST2, ANKS1B, FBXL7, TNIP1, USP7, SLC5A7,
MITF, DAZAP2, PURG, PAQR5, JPH2, RPL39L, ZNF749, KCNV2, EFNA2, VEZT, PPP4R3B, SNRNP35, ZBTB33, WBP11, AFF3, SPOCK3, IL17F, COQ8B, LRRC8E, ELK4, MYLIP, MSH4, MBTPS1, KCNH1, DSTYK,
CTNND1, TRPC3, HSPA1B, WNT7B, ZNF214, NDUFAF5, CCL2, GP5, HCRTR1, PRSS23, FAABTP, MTRF1L, RXFP3, MAP3K7CL, TLL1, ETV3, ADRB1, IMPG1, PDE6H, TEX12, ADAM20, NUDT9, HLA-DRA, B3GALT1, ADAMTS20,
PHF14, SYNGR3, OR2F2, CCDC144A, EMC10, ACOXL, LSP1, HS2ST1, USP3, MCHR1, MAPKAPK5, COL4A6, EPHA5, PCDHGA10, POU1F1, CAB39L, PKD2L2, GOLGA6B, CD37, GPR63, TMEM50A, SPICE1, TEX28, SYTL2, ATXN3L,
PAPOLB, LOC100996750, OR2J3, CNTNAP3B, LGALS13, BLCAP, NFIL3, ZNF37A, TRIM49B, RFX4, PCDHGA8, TLR3, ZNF549, ZNF460, P2RY1, OR1D4, YPEL5, LINS1, ATG14, KRTAP1-3, PCDHA9, ZNF471, SLC27A3, FOXE3, TGFB3,
ZBTB7C, ZNF350, SPI1, NPHP1, GABRA5, TNRC6B, DDHD2, HMGCR, RAD21L1, MACO1, HOXB2, DMTF1, NPBWR2, RNASEL, FRMPD4, XPO7, FEZF2, TLX3, PLA2R1, CAMSAP1, ABI1, ATP6AP1, RPE65, IST1, TEF,
DCAF13, PDE12, FOXD3, BCAS4, CFAP68, RAB3B, POU3F4, KRTAP9-9, PLEKHA2, SQOR, BTBD7, PLEKHS1, TMCO1, GLRA3, HTR1E, CCT8L2, ZCCHC2, HSD17B1, DOT1L, ZNF585B, MYO5A, MKRN1, HACD3, SRD5A3, FAM135A,
RAB27B, GPR50, KNL1, RFPL1, RNF114, ATP11B, KERA, LRIT1, POU4F3, IL21R, ZNF674, IFNA8, PRKRIP1, CTAGE1, ZNF780B, NTSR2, TRIL, HMHB1, MMP26, HS3ST3B1, CHD6, RHOH, IL3, AANAT, METTL16,
RCVRN, CRX, FPR3, DNAJC28, DIO2, SYN3, IL12A, SEC14L4, PTK2, SCIN, MC5R, DNAJA1, OR2W1, PTTG2, RAG2, SHB, INPP4B, CD164, KCNH6, FOXJ3, SEMA3D, TEP1, FOXD2, RNF125, CRYBB1,
CTSD, PDCL, GP6, ADRA1B, DRD3, RAB40A, SLC15A3, KCNK13, SLC30A4, IL12B, ZNF394, ZNF407, PRDM13, CCDC30, CCDC186, HMG20B, MOK, FBXO11, NIPAL3, CACNA2D1, SLC5A4, TRIM38, H4C7, SLIT2, NPFF,
OR2B2, KRTAP2-3, KCNAB3, HEXIM1, ELOA2, KL, SBSPON, EPN3, OR3A1, GTPBP10, HOXA2, TUBA8, DDR1, LNPEP, CAPN11, CHRNB4, ZNF613, BMP15, ADGB, TAPBP, SEMA3E, MAP3K13, ZNF440, RAVER2, MPZL1,
PDE6C, GLYAT, ZNF322, TBR1, DBF4B, HRK, FSCN2, SH2D3C, ST8SIA2, MCF2L2, DRD1, HBP1, NRDE2, FOXL1, KCNA4, ANO2, CRYBA1, PACC1, VENTX, VPS50, PCDHGA11, ADAM18, SENP7, SPO11, ST7L,
KITLG, SMG1, GSC2, CETN2, ZSCAN2, PARD6B, LRPAP1, ALX4, SPRING1, RIN2, SIM1, LOC100996709, TRMT2B, ZNF80, LSAMP, DYRK3, CDK13, NOSIP, IFNA2, PAK4, CD22, GRIA1, SLC25A30, AMMECR1, FCMR,
CNKSR2, CACNA1C, ADAMTS8, LRRC3, P2RY4, CLDN8, PPEF2, OR3A2, TNP2, NRP1, MAGEC3, CFLAR, FOXN1, MAGEB1, TUFT1, ZNF589, SPATA17, TMEM144, DOCK10, OR2B6, STX17, ANKRD2, EXOC6B, GPR18, ZBTB3,
SNX7, TRIM49D2, FN3K, C5AR2, GNB5, HOXA1, CFAP46, GOLT1B, PYGO1, GNAT3, CMA1, POU6F2, HOMER2, PPARGC1B, IGF2R, CSK, ITGB8, KHDRBS2, STS, CYSLTR1, CLPX, HSD17B11, DLG5, IFNA5, AKAP13,
KLRB1, DIAPH3, UBQLN2, ZNF174, ZKSCAN8, TRPC5, TSPAN1, PNKD, CNTN5, CMTM6, EFCAB14, ULK1, CABP2, TXNRD1, HTR5A, ZNF154, WIPF2, CDC42, ADRA1A, TAF13, ZFP2, ZNF157, MED25, KRT6B, ARHGAP28,
GRID2, GLP2R, CDY1, GABRG3, TEX13A, RBMXL2, GNPTAB, PHC3, SPRYD7, RUNX1, INSL5, ACADSB, KLK15, ELL, FGF8, CA3, THSD4, ST3GAL5, TIGD6, BNC1, NCK2, CFAP44, MTMR7, SLC28A2, GRIN2B,
GNRHR, TXNIP, NSD3, PLA2G2F, IKZF3, ZNF248, PCDHA6, NMBR, PRKN, NOTCH1, CD84, OR7A10, POU2F1, CYP2F1, SPTLC3, GNAI1, OR5I1, KLF8, PLCH1, NEUROG3, LSR, ADAMTS12, KRT86, BTC, RERE,
CLDN5, MROH9, GFI1B, ALOXE3, ZXDB, DDI2, CPB1, SRC, OR10H2, TAS2R7, SPSB3, DGKB, SVEP1, PSMB8, GNGT1, PHEX, HMGCS1, CDH9, LBX1, PDE4D, CIITA, SHH, ADCY10, ARL4C, GHRH,
GABPA, SLC44A4, ZNF442, KCNE1, DGKE, SETD2, ACSM1, ZNF132, TSPYL1, RTP4, NLK, ZNF225, MTUS2, IL2, EXOG, SUV39H2, CRYGA, PRDM10, SLC9A2, SLC12A5, ZNF480, FOXO4, FPGT-TNNI3K, FLT3LG, SYPL1,
FSHR, OLR1, BMPR2, PLEKHF2, CACNA1D, UCP1, PLA2G3, LPAR4, GALR1, MORC1, AMELY, TANC2, PRDM9, BICDL1, ADNP, MTNR1A, KLK2, DNAJC3, KCNJ3, BPY2B, ACKR5, GZMM, MAP1LC3B, FBXL2, OR2J2,
CLSTN3, ANP32D, SLC15A2, HTR2A, UBE2N, CCNT1, AMELX, ZNF391, FRK, CFAP69, GRN, RNF11, GEMIN7, PIWIL1, ZBTB39, CD63, LRRTM4, KIAA0319, RSPH14, P3H2, ZDHHC7, HRH2, FBN2, GADD45G, SLITRK2,
CD6, LMAN1L, ABHD4, TAF7L, SYNPO2, PRLH, ZNF234, EXO5, KLHL24, CCDC121, ADAMTSL4, KRT35, AIPL1, MAP3K2, GK2, EXPH5, DNAI2, TAS2R13, GLI2, ASTN2, CACNA1F, ZMYND8, RHBDL1, CNGB1, MAGEC1,
JRK, B3GALT2, PPIAL4H, RRH, FBXO22, PBOV1, ADAT1, SOX2, ANKRD44, MC1R, PCLO, UBE2G1, GRIN2D, YIF1B, GRM5, LRRC37A3, CDK3, BCAP31, ABL2, ARHGAP6, GABRA3, INVS, GCM2, SCYL2, ERP44,
MS4A2, CCNK, PYY, UBE2E1, NUMA1, HOXA10, TMBIM6, EVL, ATF7IP, BCL2L11, COL4A4, RAB30, TACSTD2, NRXN3, CGRRF1, SSTR1, ISCA1, CD46, ADAM2, CNNM4, PRH1-TAS2R14, SOX14, ZNF682, USP12, GPATCH8,
INSIG1, TERF2IP, AGBL3, ZNF136, RLN1, ARHGAP45, SPAG7, TPD52L2, SLC28A3, STK17B, GNRH1, RORB, COL4A5, VAPB, PAX5, ABCD2, ZNF81, CNOT8, UFD1, FSTL4, CYSLTR2, SKP1, RNASE7, ZAP70, GPC5,
DYRK2, ICOS, OR11A1, QSER1, PITPNM3, TIAM1, CCDC106, MAGEB3, PIGH, LOC124906280, CRYBA2, RSRP1, ARHGAP24, MC3R, CUL2, NOTCH2, OR7C1, DLGAP1, BIRC2, DENND4C, TMEM156, CPLX2, SSTR2, NEU3, HRH4,
RCE1, DDO, LINC02854, RAB14, RASL12, KRT9, RAD51B, SLC11A2, TNF, ARMC9, GAN, ZFY, GLUL, TRPC7, VPREB3, PI15, NDUFA5, ZNF493, GFOD1, FCHO1, ZNF345, EZH2, BMP3, XCR1, OPRK1,
STEAP4, TFDP3, N4BP3, COBLL1, MMP25, PEDS1, TLR6, RRAGA, FFAR1, INSL6, PF4V1, ACKR2, SLC25A31, SLC2A11, HTR2B, GREB1, OR7E24, CCT8, PDHX, ACE, EPB41L4A, OR12D2, UCP3, GP2, LIFR,
PGM5, MAX, ADAM29, RAD21, TDRKH, OR1E2, STXBP6, TGFB1, ITGA8, HTR1D, DUSP21, SLC7A4, SUN1, SLC46A3, FBXW10B, ASCL2, BTN1A1, GABARAPL2, MS4A1, TBC1D22B, TRMT9B, ZFHX3, AOC2, CNTN6, NPVF,
BMP2K, IFNA16, CD52, KIAA0408, TCP10L, IBSP, BRF2, PLEKHB2, PBXIP1, P2RX6, RASSF8, PCDHGA1, ZKSCAN4, ZNF507, SCRN3, RNF19A, PRDX5, KAT6A, SPSB1, CD59, GMPR, GIPR, CNPY3-GNMT, ZNF263, LCOR,
SACK1E, OR10C1, GPD2, ZNF343, CWC25, TUSC3, KPNA5, NACA2, DNAJA2, ATP1B4, SPATA6L, SNCAIP, HNRNPR, IRX4, NEU2, LOC128966601, CTLA4, IKZF2, RPL3L, CDC14A, PSG2, ACTR8, SCN11A, HCRT, NECTIN1,
CD81, PRCP, HLA-DMB, CWH43, SLCO1B3, ERP29, NEURL1, ITGB6, MLLT1, TMPRSS2, HID1, GUCA1ANB-GUCA1A, TRAF3IP2, ZNF10, CD72, IKBKB, PAX2, CREG1, OSER1, MAP9, ATP6V0D1, TRPM6, COL4A3, PSEN2, TBCC,
IKZF1, LGALS9C, LPA, IFT22, IFT54, CXCL2, BCAS1, TMLHE, BRWD1, OPRM1, FAM13C, ELAPOR1, RASGRF1, SLC16A8, ZXDA, OR1E1, CD19, RBM22, IL7R, PIK3R3, RCAN3, OTUD7B, SLC8A1, PRLR, HOXB3,
GFM1, SKAP1, CBX8, KANSL2, LGR4, MON1B, ASB8, KLRC4, SIX2, TAS2R3, ZNF208, CD9, FGF16, KLHL1, DCAF16, ZNG1A, FGF12, ERV3-1-ZNF117, GPR137, ENC1, TTC22, LAMB4, SCARB2, PTH1R, CSF1R

Decreased expression (666):
ETFB, PPP2R3C, GALE, C2CD5, STUB1, PLS1, TIMM9, MRPS16, TUBB6, SLC5A6, CDC20, ZDHHC6, MELK, PCK2, CETN3, TLCD3A, DUSP6, NLRP2B, MRPL12, ASCC3, PYCR1, ITGAE, INTS3, DDB2, CDK4,
RUVBL1, RSU1, STAMBP, POLR2I, MYC, IER3, CNDP2, AURKB, PSMG1, HMGA2, PIK3R4, NIT1, TCERG1, ABCB6, HEATR1, ARID5B, ICAM3, HERPUD1, SKIC2, CHMP4B, FIS1, IFRD2, IARS2, DSG2, COG4,
WDR7, DECR1, KHDC4, TRIB1, ARFIP2, FAM216A, NIPSNAP1, RFC2, AGL, ANKRD10, COA4, ZW10, TSPAN4, NFKBIA, STX4, PGAM4, CDK1, PSRC1, ELAC2, GEMIN6, RXYLT1, TNFRSF21, CCNA2, CBR1, ACOD1,
UBE3C, GNPDA1, DHX29, CCP110, PLEKHJ1, DPH2, CEBPD, ADO, CCDC86, CCDC90B, MAPK13, CUEDC2, DFFA, SCAND1, TXLNA, CUTC, MTERF3, EXOSC8, GATB, UBE2A, SPG11, PREB, C5, BCS1L, OXLD1,
ZNF593, RPP38, NOC3L, RWDD2B, TOP2A, NUP85, CHEK1, DRAP1, ZNF83, SLC25A11, PMS1, PYGL, RRP12, TARBP1, SRMS, CPSF4, CRK, TRAPPC12, BYSL, PAFAH1B3, ASF1B, MSRB1, NAT9, ABCE1, PAM16,
SPDL1, MEA1, ZPR1, SMC6, WDR12, CDC7, CCNE1, SLC39A4, TRIB3, MYBL2, MRTO4, YARS1, GLRX, BCKDK, DAPL1, RPRD1A, TSEN2, SLC50A1, MCTS1, TCFL5, HTRA2, RMDN1, METTL25B, ICAM1, PEPD,
TIMM10, SLC25A10, FOSL1, NDUFAF3, NHP2, GAA, TRIP13, PDCD11, MCM10, ATIC, PPP1R14B, TMEM208, MSH5, IPO4, FABP5, KEAP1, CENPX, TRMT13, DDX50, ST6GALNAC2, ECH1, AKT1, MTO1, GEMIN2, CSTF3,
NELFE, TIMM8B, EXOSC5, NCAPG2, LSM6, FANCI, BIRC5, KIF14, PIGF, STX10, MRPS7, TSNAX, TFB1M, RAP1GAP, POLD4, FKBP3, MRPL58, CDK2, ATRAID, SEC23A, TBC1D31, ANO10, USP11, NFU1, GMPPB,
SIGMAR1, PRKDC, MRPS33, RBKS, WDR3, TOPBP1, QTRT1, LRP3, DNAAF5, THTPA, SUV39H1, NPM3, DNTTIP2, SACS, UQCRQ, MPV17, ASCC2, UTP11, PAGR1, SLC35B1, PLGRKT, FARSA, PMVK, DENND10, AKR7A2,
SEH1L, TCTN3, NUP42, MTX1, LAMTOR2, MRPL37, GTF2H1, ARHGAP5, SNRNP40, KNTC1, G0S2, MTMR6, HIKESHI, REEP5, SLC35F2, AKAP11, MRPL23, PUS1, POLA1, MUS81, DNA2, NAP1L4, PLS3, YKT6, TP53I3,
RMI1, STK25, SNF8, CDC6, THOC1, GCDH, DHRS4, ACY1, MORC2, TRAPPC3, RFC4, ACOX1, AARS1, BOLA1, WDR77, FXYD6-FXYD2, FTSJ1, POLR2G, MDN1, ANAPC10, ORMDL2, COQ4, SERPINE1, TMEM147, METTL22,
NUP107, EIF2B4, LOC124908558, FBXL12, BOLA2B, PUS7, MMP24-AS1-EDEM2, ABHD11, TMCC1, AKAP8, CYREN, EMC9, WDR43, OIP5, PECR, MTG1, DNAJC13, CD320, NARS1, PSMD10, KRCC1, EXO1, POLA2, METTL1, HAT1,
RPAP1, DUSP3, BCCIP, MRPS15, HAX1, SLC30A9, ENOSF1, TMEM126B, EIF6, CBY1, COQ9, APRT, DERA, PPP2R3B, ATP5F1D, HMGCL, RRP9, DTYMK, GMPPA, CCNH, MYG1, WBP4, MYCBP, GATM, EIF2S1,
NDUFS2, NDUFAF4, TMEM35B, SUPT20H, PLAAT3, GGPS1, POLE, FLOT1, LRRC20, SMYD5, SCCPDH, CDA, EBNA1BP2, ACOT9, UFM1, UCHL5, OGFOD1, PAAF1, UROS, GTPBP6, SQSTM1, HSD17B8, PNKP, NOP16, PARP4,
FGFR4, TOMM6, B3GAT3, CEBPA, UBA1, TTC4, IBTK, MAD2L1, TDP1, PIPOX, VARS1, DVL1, CEP55, MAPK9, TNFRSF12A, PEX10, MYL6B, TERF2, VKORC1, MRPL17, MBD1, AIMP2, NDUFA7, TMCO6, ICAM2,
HIRIP3, SLC25A32, NAE1, INAVA, RPL26L1, GRPEL1, SEMA4A, GPX4, IMPDH2, ALG5, PTPRK, STAP2, PCBP3, RIDA, GNAS, PUM3, CWF19L1, GATD3, ENOPH1, ATP5MC1, PRR3, DHFR, APBA3, TOR1A, RNF128,
MZB1, SLF2, SLIRP, MACF1, ZDHHC4, NEDD4, SMARCAL1, DENND5A, MTCH2, LOC128966622, ID1, GADD45GIP1, LSM2, GSTZ1, ENDOG, NACC2, CD151, LCMT2, NCLN, SUCLA2, SPAG4, DSN1, RFC5, MYBBP1A, METTL18,
RPL36, AMZ2, PRPF8, SOAT2, MRPS31, POLR2L, ZNF274, EEF1B2, TIPIN, TRMT61B, BLM, CPNE3, PYROXD1, NABP2, SLPI, DDX56, TTC27, NT5DC2, TWNK, SIVA1, CIAO2B, LYRM1, GPN3, PPP3CB, MTHFD1,
MAGED4B, BLOC1S1, PFAS, NUP88, CLIP3, ERCC2, IL32, SRRD, ARMC1, EMC2, TUFM, ZMYM4, CASP8AP2, DCK, NOLC1, HYI, KLC1, POLR2E, GNPAT, ATF4, GTF3A, NOC2L, ERLIN1, TTC28, MMS19,
NDN, STN1, PPCS, GTF2A2, EEF2KMT, ISOC1, POLR1G, MPHOSPH6, COQ6, IDE, CDCA8, APOB, PPY, TPGS2, SETD3, NUTF2, SRP54, ENTR1, LRRC40, DEXI, HLTF, CHST2, ALG6, COA3, ALDH18A1,
FNBP4, RPP40, VWA1, FAN1, SERPINB1, RPS5, ANKRD28, TAF9, SDF2L1, KIFBP, MSTO1, CBR4, ISOC2, ZNF146, ZBTB35, INTS13, HADH, LGR5, DPM3, FASTKD3, LBHD1, DUS1L, SLC10A2, LOC102724560, COPG1,
SLC2A6, ERI2, DSCC1, EPHA2, DAZAP1, CDKN1B, CIRBP, ZWILCH, LAD1, RPIA, IMPA1, PFDN2, NDUFB1, RPS29, TRAPPC8, ASTE1, WHR1, COMMD8, CLPP, ZMAT5, MXRA5, HBQ1, NOP14, GALK1, U2SURP,
TRIM9, POP5, GEMIN4, ABHD6, SIRAL2, GPSM2, POLG2, ZNF232, FANCG, BORA, IGFBP4, BBS1, WDR18, SRR, EIF4EBP3, CLCC1, MRPL57, PADI2, ZBED5, H1-0, MINDY1, TEX30, EAPP, GLOD4, SLC38A2,
AGAP4, HAUS7, CNN3, PTCD3, CPTP, KHK, PKIG, CTPS1, ACTMAP, ATF6, CDKN3, POLR2H, ACP6, RBFA, VRK1, INSIG2, DYNC1H1, DDX19A, CEP170, GTF2E1, PSENEN, ACADM, RHOB, AK6, RPA3,
STOML2, COPS6, CCND1, RASSF7, MRPL3, EMC6, DARS1, POGK, BAZ1A, UQCR11, SLC27A6, INTS8, UFL1, WASHC3, MRPL35, GINS1, NQO2, GYS1, GRAMD2B, TIMM23, MRPS22, ZNF32, MACROD1, APEX2, NENF,
GAMT, ACYP1, VPS26A, OXA1L, HMMR, ALDH2, MRPL19, A1CF, HIF1AN, LIF, PDSS1, XPOT, RNF40, LOC107986346, TXNDC5, TBC1D8B, MRPL15, EXOSC9, SLC35G2, ACSL5, ASS1, MTTP, ZNF200, INF2, TRMT2A,
KLHL9, MGP, AAAS, ENTPD6, CTDSP1, BTAF1, NCAPD2, DNPH1, CDC37L1, ZC3H14, CIDEC, S100A6, TRIM27, RBBP8, TRAPPC4, ATAD2
